# CAMK2D

Organism: Homo sapiens
Source: Harmonizome dataset LINCS L1000 CMAP CRISPR Knockout Consensus Signatures
Set type: gene perturbation
Association: gene-gene associations by differential expression of gene A following perturbation of gene B
Measurement: gene expression by L1000 assay

calcium/calmodulin-dependent protein kinase II delta. The product of this gene belongs to the serine/threonine protein kinase family and to the Ca(2+)/calmodulin-dependent protein kinase subfamily. Calcium signaling is crucial for several aspects of plasticity at glutamatergic synapses. In mammalian cells, the enzyme is composed of four different chains: alpha, beta, gamma, and delta. The product of this gene is a delta chain. Alternative splicing results in multiple transcript variants encoding distinct isoforms. Distinct isoforms of this chain have different expression patterns.[provided by RefSeq, Nov 2008] (NCBI Entrez Gene Database, 817)

Increased expression (250):
TUBB2A STK10 KLF6 CA2 ADM NPIPB3 GUSBP3 TUBB2B OXA1L NAMPT LTF ATF3 BPHL NID2 PHLDA2 SPINK2 HOPX AREG LCP1 NVL CSTA CRABP1 H2AC6 MAL SRPX2
LSP1 MCL1 CDKN1A DMTF1 MVP THBS2 HPRT1 MYO1B ADAM19 IFI27 RGCC INHBA AKIRIN1 LXN ZNF277 LRRN3 STK17A TMEM131L DDR2 RAI14 ZNF83 TMEM176A ATP8B1 CD58 GTF2H3
PLP1 MS4A12 SELL UCHL1 ZNF44 ZNF160 MPHOSPH8 ABCA8 SLC4A1 CD36 STMN2 RUBCNL NEK3 LRRC37A3 SPRED2 IRF7 ZNF721 CRABP2 ARPC3 FCN1 TSPAN5 TARBP1 ITGB1BP1 SLC4A4 CXCL8
PTPRO RIOK3 GRN OCRL TPM4 PSMB8 DHDDS S100B ZMYM2 COG7 TRIM22 RSL1D1 PSMB9 DUSP2 CEP15 HILPDA IL2RG EIF3M BBOX1 DNAJC7 HBD CLDN8 RAB11FIP1 ALG13 RAB1A
SLC5A6 RBM3 CD52 IFI44L EIF3F APOBEC3A FYB1 OGA SLC25A6 PLAUR PDZD2 CEMIP GMFG PLIN3 GAP43 ASNS PSMD9 FGF1 COX7A2L ASPA RASGRP3 MUC2 ACAA2 UFM1 GAL
HSPA6 NEBL KLHDC8A PPBP F2RL1 PIEZO2 NOX4 FCMR SNCA PPFIBP2 ADH1B CEACAM1 FABP5 ERAP2 DDX11 CEACAM7 KLF4 ZMAT3 ZNF43 GPR37 TMED9 HSD11B2 MAP4K4 NPM1 CD59
GPX1 ZNF611 ZNF394 RCAN1 DIP2A TADA2A PPP1R15A CD37 IFITM2 PITX3 SLC26A3 SDC1 AOC1 SCG5 GOLGA8H RAP1B ABHD11 SSR3 ATP10D TIGAR EIF5A ZNF665 PLXNC1 MNDA PBX3
VNN2 TRIB3 HAUS2 PRR11 LGALS4 NREP TMEM230 EGR2 LY75 MIR22HG CXADR TMEM176B FLRT3 ZC2HC1A GYPC CXCL14 AP1S1 ZNF195 PELI1 MCM2 LYST ZNF430 PUF60 HOMER3 NCF2
YPEL5 TKTL1 KLF10 CTSS FOSB PHF11 FMO2 PLIN2 CXCL10 CHMP5 MX1 MAB21L1 LCP2 ADAM17 ANGPTL4 TCF7 HDGFL3 THY1 CD48 ISG15 RGS4 HOXB7 IER5 ACTA2 CCR7
COCH NDUFB5 RNF125 H2BC12 EIF2S3 TRIM2 BHMT NOTCH2NLA IGF2BP3 RAP1GDS1 SPA17 DNTT CD27 ZNF652 SKAP1 DNAJC10 ANO3 IKBKE NSA2 PAPSS2 MARCKSL1 IGBP1 COL5A2 ITGAM OGDHL

Decreased expression (248):
ADIRF, LRIG1, DNAJB6, ID1, TGM2, PPP1R3C, PBX1, MGP, SYNM, IGFBP5, SLC24A3, FBLN1, DES, ANPEP, ARG2, MAFB, LAMA5, CSGALNACT1, ADCY9, DPT, ICMT, DPYSL3, ALDH1A2, RFC5, APOB,
LAPTM4B, NUPR1, C3, SFRP1, TPSAB1, NTRK2, NIBAN1, MN1, PARP2, NPY1R, C2CD5, SPARCL1, MYH11, SORD, TSPYL5, COL14A1, LYZ, ZCCHC14, TNS1, MT1M, CD9, GRIA2, TM4SF1, HDAC4, OLFM4,
CFB, SVIL, UAP1, AKAP7, CLGN, TNS3, FZD6, TSPAN7, DHCR24, SRC, SLPI, CLU, RNPS1, VWF, SLC19A2, CCL2, SLC39A14, C1R, FIS1, CAV1, EPHX1, FUCA1, CCDC92, PEX11A, CBS,
SCARA3, MXRA7, KANK2, MSLN, MET, MRTFB, SUB1, ZBTB16, KIF20A, NTS, ANXA4, MNAT1, SERPINB3, C1QB, CPE, ELK3, C1QA, AKR1C3, CD163, BTG2, YTHDF1, HAT1, NFE2L2, PODXL, A2M,
HGSNAT, GPD1L, ESR1, CEP55, RNASE1, RGS5, LGALS1, ID4, PLXNB1, GNA11, LMOD1, HOOK2, PMP22, TBC1D16, ELN, VCAM1, SAP30, PDGFRL, CRKL, HMGN3, GMPR, FGFR3, EMP3, MAGEA3, NKX3-1,
ENO3, ST6GAL1, PLP2, GRK5, APOA1, GLUD1, TENT4A, LGR5, ZMIZ1, TNNT1, ABCB6, PDGFC, SLCO1B3, CPNE1, ZNF532, CRISPLD2, ZW10, PRSS21, ADCY2, MPRIP, TFF3, PDXDC1, CRISP3, CDC42BPB, BMP2,
MBNL1, RAMP1, CUTC, NCAPD3, XK, EGLN1, COQ2, PKM, MMP2, NACC2, ENPP1, NCOA6, SEC24A, UPF3B, ESPL1, SLCO3A1, RAI2, SIAH2, MANSC1, PLTP, ZNF512B, PDE8B, TECR, PTMS, COL15A1,
DPYSL2, THAP7, STX4, FOXM1, PDE2A, THOC6, CD93, MAGED1, ENO2, XCL1, OLFM1, SLC39A8, ADGRG6, RANBP1, MFHAS1, HSPB7, PRDX4, IGFBP4, ATP2A2, LRP5, WBP1L, NBL1, KAZN, USP21, SOX9,
ALCAM, KCTD3, SERPINB4, ATP13A2, TBX3, CST3, INPP5A, DESI1, MT1F, SMAD3, SMTN, IDO1, LDB3, FBXO21, NFE2L1, ABCC1, AQP1, CYP1B1, TPD52L1, GEMIN4, TMOD1, MYH2, TMT1A, TMEM106B, SCUBE2,
TLE2, SMG7, GYG1, BCAT2, NDC80, CAMSAP2, IDE, NEDD4, ENTREP3, LAMB2, PEG3, UQCRQ, PI3, MYBPC2, HCFC1R1, SMAD7, AHNAK2, TBCD, CD38, PURA, DGS2, DVL1, NPTXR

Link: https://ncbi.nlm.nih.gov/gene/817
